Gene list: BRD-K65441343
Species: Homo sapiens
Database: Harmonizome dataset LINCS L1000 CMAP Chemical Perturbation Consensus Signatures
Set type: small molecule perturbation
Association: gene-small molecule associations by differential expression of gene following small molecule perturbation
Measurement: gene expression by L1000 assay

Increased expression (303):
COA7, SLC1A7, SGF29, GPR50, SURF2, MRPL2, KCNC4, HGH1, GRIN2A, RAB35, NEUROD6, PTPN21, FPGS, CNTN2, GLRA2, ST7L, NEUROG1, CNPY3, GRWD1, POU5F1B, IRF2BP1, NEUROD2, POU5F1P3, PAX1, PCDHGA3,
RSPH6A, TRMT1, NDOR1, LENEP, TAOK2, DDX31, CTNNA3, HBD, CACNA2D1, GJD2, ONECUT2, BPY2, BRMS1, GPR176, TMEM259, BRSK2, TSSC4, MAPK8IP2, SRSF6, CD2BP2, RNF25, CA5BP1, PLA2G2E, CACNA1S, TRIM3,
GJB4, FKBP8, QTRT1, FGF22, CLPB, WDR3, ANAPC2, TTPA, MED16, TEAD4, MAPK8IP1, MTMR10, ZYX, OR2J2, IL17RC, BYSL, SMYD5, MAPRE3, SCNN1D, TRIAP1, USP5, PRAMEF11, DPM2, MRPL28, ERAL1,
FOXRED2, GSK3A, PDGFA, PRKAR1B, VSX1, UBTF, H2AP, INSL3, USP27X, KLF15, SEMA6B, IER2, PRKACA, PRPF4, THAP4, DNAJC7, HMGCS2, SPOUT1, TUB, KCNJ9, FGFR4, HTR1A, CACNA1F, GPAA1, SZRD1,
BAK1, DOCK5, ASGR2, TOE1, ATRNL1, MBL1P, WDR18, NTN1, ARFRP1, GABBR2, FRMPD1, NCLN, CPNE6, RNF208, SCN1B, SOCS7, CDX4, BFSP2, GRIN1, URB2, TRMT61A, PPAN, MRM1, CNOT3, PGPEP1,
CFP, HRC, MRM3, TLR5, PES1, WDR46, ADGRB2, ACKR2, WSCD1, COX10, HOXA7, PCDHGA1, NEUROD4, DALRD3, LILRP2, MTTP, MYBBP1A, VAV2, SYNGR4, C1orf216, CCR3, XAB2, APOBEC2, TUBB4B, CATSPERG,
ARPC4, POU3F3, NOP56, RPIA, GPR39, EWSR1, GTF3C4, NOP16, ADORA1, ART4, GNRH2, GDPD5, ATP1A3, DAGLA, BORCS8, PFDN6, DDC, MEGF9, AURKB, LLGL1, CDK9, GET1, ZP2, TNNT3, SLC6A9,
EDA2R, CA5A, ANXA6, FRS3, ARHGDIA, USP7, H3-4, SLC25A22, LMNB1, PRLH, RPH3A, GABRA3, KIFC1, UTP14A, DNAJB5, BOP1, DDX51, R3HDM4, PRICKLE3, RANGAP1, SCO2, NUDT15, RRP7A, MAP1B, TNFSF15,
TNIP1, HBB, APBA3, ECE1, HOXA6, CHRND, C6orf15, NEUROG2, NR5A1, INSL6, MCAT, DRG2, LMO1, GTSE1, HOXD12, PRPF19, SNCB, NUAK1, CLDN11, MAP3K10, TP53, LINC01565, DHX34, POLR3C, ASB1,
PRKCE, SLC22A3, KLHDC8A, GDAP1, WDR43, NACC2, RABIF, SUSD4, FOXH1, ZNF668, NREP, PRDM14, HSPB6, GAS8-AS1, SMAD3, PSORS1C1, PTPA, B3GAT1, LRFN4, CRYBB3, KANSL3, IL17B, ZNF79, UCN, RAB11B,
EIF4A1, AP5S1, APOL5, TOM1L2, PELP1, ZFR2, SIGLEC5, GNAT2, GRK6, EHBP1L1, MBD3, TYMP, ASCC3, PRDM16, ABO, SEZ6L, ADAM11, SDAD1, CLASRP, AGRN, ABCC8, AIMP2, MRPL12, OPCML, NEUROD1,
NR1I3, ARR3, TNFRSF10C, ERI3, AEN, PRMT7, BIRC5, HIRIP3, FBXL18, GPD1, NUP88, SH2B2, HTR1B, SBNO2, RNF220, HPD, KCTD15, NPPB, SF3B4, CHAF1A, CHRNA4, HYI, LMF2, LPO, SYMPK,
GLP2R, SLC7A2, NPTX1

Decreased expression (171):
FMOD HLA-DRB1 MPC2 GTF2A2 RTCA GTF3C3 ALOX5 RAB9A RPS6KA5 LRBA DIP2C AMFR CTSK HLA-DMA HLA-DPA1 BACH2 RPS19 ATP6V1G1 WASHC5 SAXO6 EFHC2 C1QTNF3 EZH2 SEC61A2 PRCP
MAGED1 TMEM255A SNAP23 CCNG2 CDK7 ARHGEF6 CNPY2 LDB1 BTN2A2 SLC16A4 B2M MED23 PTPN22 RPL17 LEF1 PTPRC DHX40 PGM1 PSMB9 SPP1 TJP1 BEX4 TUT4 CAT IDH1
KHDC4 CTLA4 SOX11 YIPF6 MTMR4 ZNF267 CRYZ DYRK2 LAMTOR5 PI4K2A STX7 FMO1 RPL34 LGR5 COCH ANKRA2 CRYL1 NPHP4 SFRP4 ABCG1 ADNP FCGR2B IFI16 RHEBP1 PDZRN3
EVC MERTK ACO1 JAK2 ANKS1A PEX1 TNS1 H2AC25 MFN1 DCTN6 PATJ GNAL F13A1 UBE2L6 ATP6V1F SOD1 SVEP1 EPOR SYNDIG1 GPNMB DYNLRB1 CA8 SRPX HERC2 SRP14
FAM117A GMCL1 ACOT13 ST8SIA1 ADAMTS3 STK26 ATP1B1 SCN3A HLA-DRA MYCBP2 BAMBI DCN WDR91 PLCG2 ICMT ITM2A CLDND1 SMIM8 GSTA4 CUL4B EMC2 ZNF767P SFRP1 PDE6D HLA-DMB
UBE2A PIGB SLC25A5 COL15A1 STAM EGFL6 TRANK1 SPATA2 CPEB1 IRS2 RPA1 FUCA1 NCOA6 SPG11 ADAM28 SLC25A36 HTR2B DEF8 ATP6V1C1 PSMD11 RPS16 UPF3A SNX1 TCF12 STOM
ECHDC3 MLXIP NDUFA1 SHANK2 BECN1 ASPN ATG14 RIDA CPD PEX11B SLC35D2 MON2 SLC22A5 PHYH RCBTB1 CLIC4 NLRP1 ANXA7 AP3B1 COLEC12 FGF13
